UBXN8
Homo sapiens, CM4AI KOLF21J CRISPRi Gene Perturbation Atlas, Harmonizome

Up-regulated genes (266):
ABCA10, ABCA8, ACKR1, ACP4, AKR7L, ALDOB, ALKAL1, ALOX5AP, AMDHD1, ANKRD2, ANO4, ARHGAP42, ARHGDIB, ARHGEF12, ARR3, ASB15, ASPA, ASTL, ATG101, AVEN, AVPR1B, B3GNT8, B4GALNT1, B4GALNT3, BGN,
BIN2, C16orf90, C4BPA, C5AR2, C8G, CAMK1G, CARD9, CCDC183, CCNYL1, CD5, CDH5, CEP19, CIMIP2B, CKMT1B, CLDN16, CLEC4G, CNR2, CNTNAP4, COX6A2, COX7A1, CPLX1, CPLX3, CRH, CRHR1, CRTAM,
CSF1R, CTAGE9, CTSC, CTSV, CTXND1, CXorf58, CYP2C18, CYP2D6, DDX47, DEFB118, DEFB134, DHRS7C, DLK2, DNMT1, DRC5, DUSP6, EFCC1, EIF3M, EMILIN3, ENDOU, EPB41, EQTN, ERFE, ERICH6B, ERVV-1,
EXOC3L1, FAM117B, FAM185A, FBXL8, FCMR, FCN3, FGF4, FGF6, FHL5, FHOD1, FNBP1, FOSB, FXYD4, FYB1, GABRR3, GADD45G, GARIN1A, GATA3, GDPD3, GLYATL1B, GOLGA6B, GOLGA6L7, GP1BA, GPR61, GUCY1A1,
GYPB, H2BK1, HBA2, HIC1, HSPA1L, IDNK, IFITM10, IGIP, IKZF3, IL4I1, INA, ITGAD, JAK2, JPH2, KCNA1, KCNC2, KCNRG, KCNV1, KLK7, KRT77, KRT80, LCN15, LCP1, LILRB3, LLGL1,
LRMDA, LRRC55, LRRC8D, LTC4S, LYNX1, LYZL6, MAGEB17, MAP3K7CL, MC5R, MEGF10-DT, METTL24, MICA, MKRN1, MMP24OS, MROH5, MT1M, MZT2B, NFILZ, NOX1, NPHS2, NR1D1, NSD1, NYX, OR2AJ1, OR56B2,
OTX1, P2RX7, P2RY6, PAX6, PCDHB11, PCDHGB7, PDCL2, PDE1B, PDE6A, PDZD11, PEBP4, PGR, PHACTR1, PHGR1, PKDREJ, PLA2G2A, PLA2G2C, PLAAT4, PLGLB2, PLPP3, PMCH, POTEM, PRDX3, PRG3, PRH2,
PROC, PRPF39, PRR15L, PRSS33, PSCA, PTEN, PTH2, RAB44, RASAL3, RD3, RGCC, RGPD1, RIMBP2, RRAD, S100A5, SAMD3, SARDH, SCAF4, SCIMP, SCIN, SCN1B, SCNN1B, SCNN1D, SFRP1, SFRP5,
SFTA2, SFXN4, SGCG, SH3TC2, SIX3, SLC10A6, SLC17A8, SLC22A13, SLC22A25, SLC2A7, SLC45A2, SLC46A2, SLC4A4, SMCO1, SNX30, SPACA5, SPATA31H1, SPATA9, SPEGNB, SPMAP2L, SPRR2A, ST6GALNAC2, ST7, STAB1, STARD13,
STMN2, SURF6, TAF1C, TAFA3, TAS2R46, TBC1D3B, TCIM, TDRD1, TENT5C, TFDP2, TLR7, TMEM139, TMEM150C, TMEM179, TMEM40, TMEM86A, TMPRSS12, TMPRSS4, TNFRSF14, TNFSF10, TSSK4, TTC9B, TXNDC2, UGT2B4, UNC93A,
USP53, UVRAG, VSTM2A, WFDC9, WNT16, WNT2, WSCD2, XCL1, XK, YIPF7, ZAR1, ZC2HC1B, ZNF248, ZNF324B, ZNF534, ZNF582
